Gene set: AMZ2P1-ASO_G0214174_06-DEGs
Species: Homo sapiens
Database: Enrichr library FANTOM6 lncRNA KD DEGs
Set type: genes differentially expressed after knockdown, knockout, mutation or overexpression of the named gene
Resource: https://fantom.gsc.riken.jp/6/

Down-regulated or lower (5):
FAM114A1, SUPT20H, SP140L, AMZ2, MIR574
